Infections Lcmv Armstrong 13 GSE134928 1
Mus musculus, Enrichr library RNAseq Automatic GEO Signatures Mouse

Study: GSE134928
Set type: genes differentially expressed between conditions of a GEO RNA-seq study

Up-regulated or higher (250):
Shisa3, Msh3, Rabgef1, Itga11, Pmvk, Ckmt2, Gm12070, Myh1, Atp2a1, Kif3c, Arfgef1, Scd1, mt-Nd6, Parp1, Acaca, Rrad, Ubc, Amhr2, Gm13882, C7, Igsf1, Glo1-ps, Slc9a2, Abcb7, Myh8,
Gm7985, Pde7b, Tigd4, Lynx1, Styx-ps, St3gal5, Gm5335, Gdf11, Igf1, Myh2, Adamtsl2, Golph3, Isy1, Clock, Rasgrp3, Gm9164, Polr3d, Oxtr, Tmem64, Satb1, Adgrl1, Eln, Rfx7, Pamr1, Fam78b,
Fndc5, Slc25a15, Msra, Ank2, Traf3, Tstd2, Armcx4, Pkdcc, Amd1, Slc6a8, Mb, Gm28374, Acly, Acsf3, Akap5, Ebag9, Galr2, Twnk, Fbp2, Akap1, Pygl, Dnmt3a, Lpgat1, Tecta, Kctd9,
Pakap, Amd2, Gm13340, Kcnq5, Sars2, Alas1, Leo1, Gm5105, Mboat1, Pptc7, Gm5652, Tpm1, Hba-a1, Spon2, Prokr1, Rap1gds1, Gm8707, Rrp12, Gm11953, Sox4, Plxna4, Gm5537, Map2k6, Mad2l1bp, Bdh1,
Gapdh-ps16, Ttll7, Papln, Relt, Adck1, Odc1, Abcd3, Cnnm4, Golm1, Fasn, Pcca, Asb12, Pdpr, Kif16b, Elovl6, Bmal1, Tmem45b, Brinp2, Trak2, Fsd2, Gm4575, Afg1l, Rcan1, Stmn4, Pdgfra,
Tlcd4, Chd7, Hspa4l, Nt5c3, Ola1, Hbb-bs, Ston2, Mtarc1, Gm2308, Xpr1, Alas2, Hbb-bt, Cdk19, Fras1, mt-Atp8, Hmgcs1, Adgrb2, Perm1, Foxo6, Lgalsl, Crip3, Pik3ca, Mfn1, Brd10, Ret,
Pgam2, Col22a1, Gm28539, Irx3os, Irs1, Esrrg, Gm6180, Lama2, Apoh, Htra4, Oxct1, Kmt5a, Dlat, Pitpnc1, Metrn, Gm8756, Maf, Klhdc10, Hdhd2, Rpia, Pde4a, Myh6, Sos2, Stip1, Actn2,
St3gal6, Sirt3, Kcnc3, Hspd1, Gm8337, Ibtk, Mapk6, Coa5, Mtfp1, Insig1, Atp6-ps, Cd209a, Amd-ps4, Atrn, Myom3, Slc30a2, Rab15, Pcsk6, Rab30, Taco1, Cd24a, Hba-a2, Zmynd19, 6430571L13Rik, Tmem178b,
Apip, Eya1, Pds5a, Kcng4, Myh3, Smim13, Ndufs8, Dmac2, Lrpprc, Angpt1, Lman2l, Homer2, Slc60a2a, Tcea1-ps1, Myh4, Npc1, Npnt, Inpp5j, Tmem266, Nme1, Gprc5c, Gm10053, Cycs, 3000002C10Rik, Tlk1, Acss2,
Mreg, Uqcc1, Ar, Mybpc2, Aven, Gm4819, Srl, Nacc2, Rassf8, Wnt5a, Pcx, Gm10290, Acta1, Magix, Slc25a1, Ptger3, Tln2, Tfrc, Coq7, Wfs1, Akr1b10, Mrm1, Gm8326, Steap3

Down-regulated or lower (250):
Kcnj8, Gpr4, Cds2, Tob2, Selp, Rapgef3, Tbkbp1, Coq10b, Sik1, Errfi1, Apol9b, Myzap, Cyp4b1, Cecr2, Sgk1, Clec14a, Adcy4, Id3, Sult1a1, Csgalnact1, Il34, Dlgap4, Eps8, Coxfa4l2, Itga6,
Gata2, Egr1, Ca7, Trpc3, Tanc1, Spry1, Tmem252, Adgrg1, Gpihbp1, Pde9a, Myog, Psmg4, Zfp503, Cdc42ep4, Gucy1b1, Fgd5, Nova2, Magi1, Rassf1, Thsd1, Myo1d, Cldn5, Cdh4, Prex2, Amotl2,
Btbd3, Fam181b, Elk3, Tmem140, Id1, Lin7a, Scarb1, Maff, Vwf, Lnx1, Trib1, Cdh5, Shroom4, S1pr1, Galnt15, Csrp1, Inf2, Slc25a25, Ccm2l, Ajuba, Rasip1, Ccn1, Apol10b, Scarf1, Tubg2,
Bmp6, Dll4, B3gnt3, Tbrg1, Tinagl1, Slc43a3, Apold1, Rhob, Plekhg5, Cyp2d22, Cav1, Aqp1, C1qtnf9, Fmo2, Kcna5, Dipk2b, 2810025M15Rik, Chrnb1, Sema6a, Sertad1, Col20a1, Muc4, Nfe2l2, Gstm2, Tjp2,
Per1, Lrrc8a, Adgrl4, Rras, Arap3, Sncaip, Xdh, Trafd1, Notch1, Lmo1, C130074G19Rik, Shank3, Tbx3, Fbxl20, Rapgef5, Tcim, Sox18, Tspan4, Mapk8ip3, Nhsl3, Cdc42bpb, Tie1, Nxpe4, Ppp1r13l, Saraf,
Acvrl1, Cavin2, Peg3, Adap2, Plekhg1, Tns2, Slc30a1, Tgfbr3l, Kank3, Lats2, Ly6c1, Cwc25, Pcdh19, She, Icam2, Cdh23, Tspan7, Mt2, Lama5, Klf4, Npr1, Septin4, Cacna1c, Plcb4, 4930544D05Rik,
Rgs3, Zfp945, Ctla2a, Gda, Dock9, Sema6b, Plxdc1, Mmrn2, Myct1, Cdc42ep1, Nopchap1, Gfod1, Tmem181b-ps, Tspan13, Vsig2, Nrarp, Esam, Zfp979, Pecam1, Card10, Rasgrf2, Acer2, Bcam, Fosl2, Gucy1a1,
Atcay, Rbpms, Nppc, Ushbp1, Notch4, Enox2, Lrp5, Ramp2, Itga1, Pcdh1, Erg, Tnfsfm13, Cyp2f2, Chrna1, Gm10175, Tmem88, Ackr1, Tgm2, Sema3g, Ifitm2, Pim3, Phldb2, Med26, Gjc1, Epha2,
Gramd1b, Abcb1a, Pde4b, Slc12a5, Robo4, Slc35f1, Tjp1, Slc12a7, Batf2, Mertk, G0s2, Neurl1b, Mafk, Rtp3, Apod, Ecscr, Or51e1, Fetub, Gadd45g, Ctnnbip1, Als2cl, Entpd1, Nwd1, Rgs12, Sema7a,
Erfe, Phactr1, Shb, Dock6, Apol9a, Ier3, Cav2, Ctla2b, Egfl7, Osmr, Klf6, Itpripl1, Ezh1, Cracr2b, Bcl2l1, Arhgef5, Adgrf5, Hspa12b, Igf1r, Ablim3, Il17rc, F11r, Timeless, Sox17, Tek
